CPC007 A375 24H-ncgc00183388-01-10.0
Homo sapiens, Enrichr library LINCS L1000 Chem Pert

Set type: genes differentially expressed after treatment with a drug or compound
Resource: https://clue.io/

Up-regulated or higher (62):
- ASRGL1 (asparaginase and isoaspartyl peptidase 1)
- TM4SF1 (transmembrane 4 L six family member 1)
- DYRK1B (dual specificity tyrosine phosphorylation regulated kinase 1B)
- NCR3 (natural cytotoxicity triggering receptor 3)
- CEP76 (centrosomal protein 76)
- AP2S1 (adaptor related protein complex 2 subunit sigma 1)
- AKT1 (AKT serine/threonine kinase 1)
- CCDC177 (coiled-coil domain containing 177)
- C2CD5 (C2 calcium dependent domain containing 5)
- NR1H2 (nuclear receptor subfamily 1 group H member 2)
- UBE2C (ubiquitin conjugating enzyme E2 C)
- PRAF2 (PRA1 domain family member 2)
- NDUFA13 (NADH:ubiquinone oxidoreductase subunit A13)
- ELAVL2 (ELAV like RNA binding protein 2)
- GPD2 (glycerol-3-phosphate dehydrogenase 2)
- DDB2 (damage specific DNA binding protein 2)
- ALDH3A1 (aldehyde dehydrogenase 3 family member A1)
- CPD (carboxypeptidase D)
- DAPK1 (death associated protein kinase 1)
- PRPF18 (pre-mRNA processing factor 18)
- H2BC8 (H2B clustered histone 8)
- APIP (APAF1 interacting protein)
- CBLL1 (Cbl proto-oncogene like 1)
- MAP2K2 (mitogen-activated protein kinase kinase 2)
- CCDC30 (coiled-coil domain containing 30)
- APOE (apolipoprotein E)
- ZNF83 (zinc finger protein 83)
- ALPK1 (alpha kinase 1)
- PGM1 (phosphoglucomutase 1)
- MTMR7 (myotubularin related protein 7)
- ZBTB35 (zinc finger and BTB domain containing 35)
- DGCR6L (DiGeorge syndrome critical region gene 6 like)
- AMDHD2 (amidohydrolase domain containing 2)
- ZNF862 (zinc finger protein 862)
- PLS3 (plastin 3)
- ZNF821 (zinc finger protein 821)
- ENC1 (ectodermal-neural cortex 1)
- CD55 (CD55 molecule (Cromer blood group))
- CDKN2D (cyclin dependent kinase inhibitor 2D)
- STXBP1 (syntaxin binding protein 1)
- KIF5C (kinesin family member 5C)
- TCERG1 (transcription elongation regulator 1)
- BEX4 (brain expressed X-linked 4)
- GZMK (granzyme K)
- ASAP2 (ArfGAP with SH3 domain, ankyrin repeat and PH domain 2)
- MAGOHB (mago homolog B, exon junction complex subunit)
- CEP83 (centrosomal protein 83)
- GRID2 (glutamate ionotropic receptor delta type subunit 2)
- UBQLN2 (ubiquilin 2)
- ENPP4 (ectonucleotide pyrophosphatase/phosphodiesterase 4)
- GNL3L (G protein nucleolar 3 like)
- CD40 (CD40 molecule)
- FOXL1 (forkhead box L1)
- CADM4 (cell adhesion molecule 4)
- GAPDH (glyceraldehyde-3-phosphate dehydrogenase)
- SLC27A3 (solute carrier family 27 member 3)
- MVB12B (multivesicular body subunit 12B)
- NBR1 (NBR1 autophagy cargo receptor)
- CDC27 (cell division cycle 27)
- ARL4A (ARF like GTPase 4A)
- MEIS3P1 (Meis homeobox 3 pseudogene 1)
- LINC00472 (long independently transcribed non-coding RNA 472)

Down-regulated or lower (42):
- AAGAB (alpha and gamma adaptin binding protein)
- ABHD5 (abhydrolase domain containing 5, lysophosphatidic acid acyltransferase)
- ALDH3B1 (aldehyde dehydrogenase 3 family member B1)
- APC (APC regulator of Wnt signaling pathway)
- APOC4 (apolipoprotein C4)
- ARID1A (AT-rich interaction domain 1A)
- ASGR2 (asialoglycoprotein receptor 2)
- ASIC2 (acid sensing ion channel subunit 2)
- ASMT (acetylserotonin O-methyltransferase)
- ATP5MJ (ATP synthase membrane subunit j)
- BIRC3 (baculoviral IAP repeat containing 3)
- BSPRY (B-box and SPRY domain containing)
- CAPN6 (calpain 6)
- CCL19 (C-C motif chemokine ligand 19)
- CD40 (CD40 molecule)
- CENPC (centromere protein C)
- COL10A1 (collagen type X alpha 1 chain)
- DAXX (death domain associated protein)
- DICER1 (dicer 1, ribonuclease III)
- EID1 (EP300 interacting inhibitor of differentiation 1)
- EML3 (EMAP like 3)
- EPS8 (EGFR pathway substrate 8, signaling adaptor)
- FN1 (fibronectin 1)
- GPATCH3 (G-patch domain containing 3)
- GPR135 (G protein-coupled receptor 135)
- HMOX2 (heme oxygenase 2)
- HSPH1 (heat shock protein family H (Hsp110) member 1)
- ITGB3 (integrin subunit beta 3)
- MELK (maternal embryonic leucine zipper kinase)
- NPBWR2 (neuropeptides B and W receptor 2)
- NR2F6 (nuclear receptor subfamily 2 group F member 6)
- OXCT1 (3-oxoacid CoA-transferase 1)
- PMP22 (peripheral myelin protein 22)
- PMPCA (peptidase, mitochondrial processing subunit alpha)
- PNLIPRP2 (pancreatic lipase related protein 2 (gene/pseudogene))
- PPP2R5A (protein phosphatase 2 regulatory subunit B'alpha)
- PRUNE1 (prune exopolyphosphatase 1)
- RARB (retinoic acid receptor beta)
- ST3GAL6 (ST3 beta-galactoside alpha-2,3-sialyltransferase 6)
- TFDP1 (transcription factor Dp-1)
- TLR5 (toll like receptor 5)
- UTP25 (UTP25 small subunit processome component)
